Organism: Homo sapiens
Source: Enrichr library Drug Perturbations from GEO
Set type: genes differentially expressed after treatment with a drug or compound
Resource: http://www.ncbi.nlm.nih.gov/geo/

Up-regulated or higher (330):
SULT1A1, RPS19, DLK1, SHMT2, PSMB1, CDK4, RPL5, PSMD4, UBE2S, ANXA5, GINS2, RPL7A, KRT18, SLC25A3, RPL19, CARS1, ALDOA, GDI2, ANG, PSME1, RPS15, CCT7, STOML2, CDKN1A, PCK2,
IDH3B, CHKA, NDUFC1, MCM2, RPL36A, GAPDH, S100P, CCL20, IGBP1, HDGF, ADSL, PSMB7, RPS9, PABPC1, DBI, ST6GAL1, HNRNPM, TXN, CLTA, GADD45A, RAN, PRDX2, YBX1, MAPK6, SNRPD2,
CDC123, MCM3, SRSF7, ATIC, GARS1, IMMT, TUBB, TKT, BTF3, SET, BAG6, KHDRBS1, STARD7, KARS1, CYP1A1, RBX1, PCNA, XRCC6, AP2S1, RPS4X, RPS10, RNASET2, MAPRE1, UBE2C, IPO5,
CPN1, PHGDH, GLDC, CFAP20, TIMM13, PSAT1, AHCY, LSM3, PPT1, HNRNPDL, RBMX, SNRNP200, NDUFA10, RAB5IF, ELOB, H2AZ1, UQCR10, PPA1, MTCH1, PGM1, PHB2, PSMB2, RPS17, PCBP2, SOD1,
ASPSCR1, RPS16, NDUFV1, CCN2, COPS2, PRDX1, SNU13, PPIF, YARS1, ILF2, RAE1, ANXA2, HSBP1, ENC1, RPS13, EEF1A1, NDUFS2, SNRPE, RANBP1, ATF4, SARS1, NOP53, CKB, MAGED1, PARK7,
HMGA1, VSNL1, ECHS1, HMGA2, PSMA1, PPP1CC, PDHA1, PSMB3, RPLP2, ZWINT, TGFBI, NONO, UQCRFS1, CSNK2B, PABPC4, LAPTM4B, UQCRC1, RRM2, OXA1L, HSPD1, CYC1, RPL13, ATP5F1A, SSBP1, PLK1,
RPS3, RPL36, EMC8, EIF3CL, NME1, EIF3E, POLR1D, NDUFS5, PIM1, CHCHD2, CXADR, EIF3G, RPL14, SLC5A6, SLC25A5, MCL1, IER3, RAC1, ABLIM1, HNRNPA2B1, HMGN1, SSUH2, ASNS, RPL12, CRLF1,
IGF2, PYCR1, YIF1A, UQCRC2, PSMA2, ACTB, RPL11, SEC13, UBB, DDX39B, H4C3, HSP90AB1, EIF4B, SNRPD3, NME4, CKS1B, ACAA2, YWHAE, STAU1, TXNL4A, RPL29, TNFAIP3, TUFM, HPRT1, QARS,
MXRA7, CUTA, CCNB1IP1, EIF2S2, CCT8, SNRPB, RPL28, CCNB2, MYBL2, H3-3B, PPM1G, ZFAND5, PLIN2, GLUD2, EIF4A1, ITIH2, TXNRD1, SNX5, SEM1, GMPS, ARPP19, BCAP31, ENPP1, RPS21, PSMB5,
NME1-NME2, PGAM1, IMPDH2, MCM5, ACAT1, PHB1, NDUFAB1, RPL30, TRA2B, CADM1, TALDO1, MDH2, EIF3H, CPB2, SNRPA, HMGN2, UQCRH, SNRPC, TRIB1, RUVBL2, MIF, SLC7A5, MTHFD2, SUCLG1, SFPQ,
DDX21, ATP5F1B, ORM1, ODC1, SINHCAF, NPM1, EIF4EBP1, BEX3, TOMM20, PMPCB, CCT4, PCBP1, MGST2, CKAP4, ATF3, SPP1, PSMG2, RPL18AP3, DHCR24, MDH1, COX7A2L, GLUD1, RPL21, EIF3F, CTSH,
POLR2E, APOM, NELFE, DHRS2, GSTO1, SRSF2, RPS24, ATP5MC2, PSMA5, TYMS, RPS4Y1, RRM1, MCCC2, RPL15, RALY, TRIM28, TUBB4B, PSMC3, PCCB, DLC1, RPS5, DKC1, TPI1, HMGB1, LTA4H,
IER2, RPL27, GPX4, RPL10A, IL1RN, PTTG1, TRAP1, CCNG1, RPLP0, KLF10, SUB1, RTCB, PTGES3, EIF3I, RPS23, ETFB, RPL22, BIRC5, ACP1, HAMP, H1-10, UBE2I, CSNK2A2, RPL4, GPC3,
EEF1B2, GOT2, FAU, IFITM3, APEX1

Down-regulated or lower (270):
LAMP1, RPL18, TMED10, SC5D, CLTC, GSTA1, IDI1, FXYD2, HSD17B2, FGG, FBXO2, RPL23A, RPS29, COMT, LOC100507328, TFPI, RAD23B, DDX17, SELENOP, SCD, ARF4, HLA-C, RPN2, CD63, ATP1B1,
ERG28, EBP, TMBIM6, TNFSF10, SERINC3, MYL12B, DAZAP2, APOH, CD46, TRIB3, AMBP, CLU, C4BPA, COPB2, TM7SF2, APOA1, MORF4L1, DYNLL1, GSN, SULT1A4, APOA2, APOE, PSME2, EPCAM, LIPA,
SCAND1, SERPINF1, VAMP8, TMEM59, ATP1A1, NDRG1, TMSB10, HSPE1, HNMT, RPS6, TRAM1, RPL37, F2, ITIH3, TAX1BP3, DNAJA1, SERP1, TMED2, FGB, RAB17, SLC5A3, JUND, BNIP3L, MMD, CDO1,
TFR2, RRAGA, SERPINB1, TST, GGCX, PDIA4, ETNPPL, CARHSP1, ACLY, HP, RPL9, SAA4, FDPS, EIF4G2, HOXD1, DDX3X, PGK1, TSPAN3, ID1, DHCR7, IL32, SARAF, UCHL3, TMEM50B, LGALS2,
IDH1, AKR1C1, PGC, ALB, LAPTM4A, SLCO4A1, MSMO1, TPT1, NHERF1, ROCK2, CD59, AKR1C3, CRYAA, RPL17, CYCS, RPS27L, RACK1, GNG5, MT1H, AKR1B1, TNS3, TF, SFN, FDFT1, SERPINC1,
RPL23, TACC1, RPS15A, ERLIN1, SLC38A2, ELOVL5, LSS, CSTB, RELN, TMED9, F5, HSP90B1, REPIN1, COPB1, CST3, SERPINA5, PTPRK, TSPAN6, MAN1A1, CORO1C, FTH1, SERPIND1, GGH, GHITM, SERPINA1,
GLRX, GSPT1, DSTN, H2AC6, H2AC18, CIDEB, NFKBIA, EPHX1, GOLGA5, ECH1, SDCBP, ANXA4, A2M, SELENOT, SSR4, TMBIM1, ATP6V0E1, SSR1, EPAS1, ABCB1, HMGCR, SLC35B1, PEBP1, RPS3A, HEBP1,
HSP90AA1, HLA-G, PCNP, SERPINA3, MSRB1, UGT2B4, HSPA8, VTN, ETF1, MYC, IL17RB, PDIA6, ITM2B, CAT, CFB, RARRES2, TGFBR2, NOP56, CEBPA, GPX2, NR1H4, IARS1, XBP1, HLA-B, SQLE,
NEU1, FGA, MYL6, RPS27, PUM1, MANF, RPS11, VAPA, RPS14, CANX, RPS6KA3, AGT, KLHDC2, RAB1A, RPL34, FABP1, SDF2L1, GPER1, APOC3, PPIB, SLC16A3, SERPINA6, CYP3A7, AZGP1, UQCRQ,
PRKAR1A, RPS8, NDUFA1, MGAT2, ATP2A2, COX6A1, RPL7, USO1, RPL37A, HIF1A, PLOD2, DPP4, TM4SF5, C3, POLR2B, AKR1B10, OAZ1, HYOU1, NUDT4, RPL39, DNAJB9, UGP2, SEL1L, SLC6A12, TIMP3,
GC, SRP14, SEPHS2, CLPTM1, C4A, HLA-A, BCL6, FKBP2, PPP1R3C, PDIA3, S100A6, AHSG, DAD1, P4HB, NR0B2, WARS1, PPP2CB, SPINK1, CIB1, PLG

Gene list: chromium 23976 human GSE6907 sample 3534
Study: GSE6907
